Organism: Rattus norvegicus
Source: Enrichr library DrugMatrix
Set type: genes differentially expressed in rat or human cells and tissues after a compound
Resource: https://ntp.niehs.nih.gov/drugmatrix/

Up-regulated or higher (320):
Lamtor1, Ccdc47, Minpp1, Ung, Nme3, D2hgdh, Enpp2, Dgat1, Swi5, Ndufs7, Slc25a20, Ndel1, Rarres2, Selenbp1, Pnpla2, Pdia4, Fbxw5, Usp2, Tmem14c, Maf1, C1h11orf58, Bri3, Cyp2c11, Plrg1, Sec22b,
Rnd2, Acaa1b, Rpl10, Rdh16, Usp5, Pemt, Stbd1, Masp1, Cnpy3, Jagn1, Ephx1, Hoga1, Iah1, Urah, Gtf2b, Urod, Mat1a, Cavin3, Cops4, Atrn, Ddx1, Naxe, Mgat4b, Atp5mc3, Snrnp25,
Hp, Ctdsp1, Slc66a2, Gstm1, Dohh, Stac3, Cth, C13h1orf115, Cd63, Kdelr1, Hfe, Abcb11, Abca8a, Sccpdh, Cyp2a2, Pcmtd2, Akr7a3, Itih3, Camk1, C5h1orf50, Baat, Nherf1, Hsd17b2, Katnbl1, Txndc15,
Ephx2, Pbld1, Ak3, Slc10a1, Exosc4, Ddx24, Copb2, Stat2, Adh4, Isoc2b, Fmo5, Klkb1, Cyp2c6, Serpina3m, Slc38a3, Prodh2, Col18a1, Mrpl9, Pgrmc1, Vps33b, Rpl12, Xylb, Htra1, Clec4f, Cyp3a23-3a1,
Rpl10a, Acox1, Smim14, Puf60, Eef2, Tmem223, Macrod1, Hspb8, Usp3, Fads1, Mogs, Serping1, Osgin1, Cops9, Gstt1, Fabp7, Thnsl2, Psmb3, Dhtkd1, Cldn3, Use1, C1qa, Cfi, Cisd1, Comt,
Serpind1, Rps11, Msrb1, Oxa1l, Acadvl, Pck1, Cyp17a1, Pgls, F5, Gstt3, Cyp2e1, Abhd14b, Tor1a, Dio1, Slco2b1, Nit2, Mbd3, Akr1d1, Pold4, Nr2f6, Rab11a, Eif5, Sf3b2, Mpc1, Kansl2,
Cmpk1, Amacr, Tcp1, Slc2a2, Acsl1, C5h1orf210, Guk1, Ctsc, Wbp2, Herpud1, Jade1, Scp2, Agxt2, Serp1, Pccb, Adh1c, Cox5a, P4hb, Khk, Lamtor2, Ciapin1, Tst, Plbd2, Npc2, Gsta2,
Orm1, Osbpl9, Hacl1, Hrg, Psmc4, Rack1, Trim28, Fkbp1a, Rnh1, Pkig, Stmp1, Plg, Lcat, Srsf5, Rex1bd, Mrps23, Dpys, Tmem176a, Cpt1a, Furin, Btbd2, Adamtsl4, Cnppd1, Mgst1, Naxd,
Atp5mc2, Mcee, Slc25a10, Serpina3n, Stradb, Acy1, Ghdc, Psmd13, Slc27a2, Ppp1cc, Nudt16l1, Rpl39, Cebpa, Ugt2b15, Dhrs1, Hspa8, Vkorc1, C3, Ubr4, Vps51, Sars1, Hal, Dram2, Numb, Psme1,
Tmt1a, Serpina11, Chd4, Sds, Eif4e2, Dcxr, Cope, Slc37a4, Acads, Trappc6a, Fahd1, Arf5, Haao, Alad, SULT1C1, Abcc2, Rpl23, Bola1, Alb, Lamp1, Etf1, Dmgdh, Polr2i, Itpa, Mtarc1,
Hpn, Thap3, Ces1c, Sdhb, Npm1, Cpn1, Echs1, Rrp7a, LOC679725, Fbp1, Hsd3b7, Gamt, Mgat1, Apoa2, Ppif, Id3, Gars1, Dek, Cpq, Mbl1, Akr1a1, Cyb5a, Gnmt, Atp5f1d, Copa,
Selenop, Ube2b, Dnpep, Mpst, Ppp2r1b, Gys2, Mrpl28, Smpd1, Tram1, Klc4, Mrps5, Mtarc2, Trnt1, Glyatl2, Tprg1l, Abcc6, Trir, Pnp, Nr0b2, Sephs1, Tarbp2, Lrp11, Asgr2, Lrp1, Sft2d1,
Mst1, Bsg, Sparc, Ppm1b, Dynll2, Pitpnb, Rps15, Mpnd, Exosc5, Ubl4a, Slc22a7, Nedd8, Hadh, Psmb7, Cisd3, Afg3l2, Itm2c, Jtb, Ugdh, Nipsnap1

Down-regulated or lower (280):
Aadat, Acaa2, Acadl, Acly, Acp2, Acsl4, Acss2, Acta2, Adora3, Auh, Ahcy, Akr1c14, Aldh6a1, Amfr, Anapc2, Ang, Ankrd13c, Apcs, Apoa1, Apoa5, Apoc1, Arf4, As3mt, Asgr1, Asic3,
Atp5f1a, Atp5f1c, Atp5mc1, Atp5mf, Atp5po, Avpr1a, Bach1, Banf1, Bcap31, Bkgd, Btf3, C1s, C2, C4bpb, C5l1, C9, Ca3, Calm2, Carhsp1, Ccl6, Ccs, Ccz1, Cd302, Cd74, Cdc50a,
Cdh1, Chpt1, Churc1, Cideb, Clpx, Clta, Cltc, Cox7b, Cp, Cr1l, Crot, Cstb, Cxcl1, Cxcl12, Cyp2c22, Cyp3a18, Cyp7a1, Dcun1d5, Depp1, Dgat2, Dnajc15, Dnajc3, Uox, Dync1i2, Ebpl,
Ece1, Echdc1, Eef1b2, Ei24, Emc3, Enpep, Enpp3, Erp29, Esd, Etfb, F10, Fabp1, Fam162a, Fasn, Fbxo9, Fetub, Ftcd, G6pc1, Gabarap, Gbe1, Gc, Gckr, Gjb1, Gk, Glod5,
Glul, Gnb1, Gpm6a, Grhpr, Gsta3, Hao2, Hmga2, Hmgn1, Hnrnpk, Hnrnpm, Hsbp1, Hsd17b6, HSD3B, Hspa5, Hspe1, Icam1, Immt, Inmt, Insig2, Isca2, Ivd, Kank1, Kdelr2, Kmo, Kynu,
Ldha, Ldhal1, Lhpp, Lipc, Lman1, LOC120101643, LOC120102456, LOC685548, Ltap1, Luc7l2, Manf, Map2k5, Mdh2, Mgmt, Mif, Mrps35, Mterf4, Ndfip1, Ndufa3, Ndufa5, Ndufb11, Ndufb5, Ndufb7, Ndufs2, Ndufv2,
Nfe2l2, Ninj1, Nit1, Nlgn2, Nme2, Notch2, Otc, Pah, Papss2, Park7, Pcbp1, Pdcd6ip, Pdia3, Pdia5, Pecr, Perp, Pex13, Pfkfb1, Pgap6, Pgcka1, Pgk1, Pklr, Pmvk, Pnrc1, Pon1,
Pon2, Popdc2, Ppp1r3c, Proc, Prph, Psma2, Psma4, Psma5, Psma6, Psmb2, Psmb4, Pts, Pum3, Pxmp2, Rab5if, Rad23b, Ran, Rbbp7, Rbis, Rbp1, Rdh7, Reep6, Retsat, RGD1309362, RGD1561181,
RGD1565157, Rida, Rnase4, Rnaset2, Rnf130, Rnf7, Rpl29, Rpl32, Rpl35a, Rpl6, Rps10, Rps17, Rps20, Rps3a, Rps5, Rps8, Rpsa, Rrbp1, Sar1b, Sdhd, Serpina10, Serpina3c, Sert1, Sigmar1, Slc22a18,
Smad5, Snw1, Son, Spp2, Srd5a1, Ssna1, Stard10, Sts, Sub1, Sult1a1, Sult1e1, Sult2a1, Sumo3, Tacr1, Taldo1, Tars1, Tbca, Tceal8, Tfrc, Tgoln2, Timm10, Timm13, Timm23, Tln2, Tm4sf4,
Tm9sf2, Tmed7, Tmed9, Tmem11, Tmem135, Tmem150a, Tmem205, Tmem256, Tmem97, Tmpo, Tpt1, Tsc22d1, Tsku, Tspan31, Tubb4b, Txn1, Txnip, Tyrobp, Ubl3, UGT1A6, Uqcrc2, Uqcrh, Usp33, Vdac3, Vegfa,
Vmp1, Vtn, Yipf4, Zc3h15-ps3, Zfp36l1

Set: Chlorpromazine-18 mg/kg in Water-Rat-Liver-5d
